FZD1 knockdown 96h A549
Homo sapiens, Enrichr library L1000 Kinase and GPCR Perturbations

Set type: genes differentially expressed after knockdown, knockout, mutation or overexpression of the named gene
Resource: https://clue.io/

Up-regulated or higher (300):
SCN8A, MAB21L1, OR2B2, GH2, ADCY1, OR2F1, RAP1A, ADCY2, RIOK2, ADRB2, ZBTB7A, RBM12B-AS1, MAPK4, BPY2, ADAMTS6, TAS2R1, DIAPH2-AS1, TSBP1, BRSK2, RARS2, DSCR4, KIAA1654, PNRC1, ANKRD34C, CHAT,
KMT2A, MCCC2, KIR3DL1, DNAJC17, MPO, RUNX1T1, LGALS13, WRNIP1, MIR622, H4C13, RBM12, HABP4, GNL3LP1, BRINP1, AR, CYLD, TBR1, HRH4, TTLL5, OR12D3, MAMLD1, HCN4, DENND1C, RO60, JAK3,
GRIN2B, KIF24, P2RX6, SLC5A7, GCK, XCL1, TREM1, ADCYAP1, GFM1, CADM3, FOXE3, OR2B6, KLHL1, BRME1, FRMD1, FRYL, PTPRB, KIR2DS3, TAS2R13, NDUFAF5, MC3R, ALX3, IFNA14, CABP5, RBMXL2,
TAS2R14, AGTR2, PROP1, OR7C2, ESRRB, TUBB4A, GRIA4, NDOR1, PPP2R3A, TAX1BP1, CCDC177, KCNJ16, CRHR1, PFKFB1, CD33, ARL3, SPAM1, TAF1B, TRPA1, RS1, TLE2, IL17A, NEB, LUZP4, EFHC2,
JPH2, SLC2A4, CABP2, RGSL1, VPS50, MSI1, MINDY2, KIR2DL4, CDX1, NGB, OFD1, TAS2R8, TRAPPC6A, CLDN17, PDX1, DGCR5, GUCA1A, NOS1, TEP1, B3GALT1, EDA, IL1A, R3HCC1L, GPR19, SHANK1,
CRACDL, KRT12, THRB, CBFA2T3, ACADL, GNB1L, ZNF695, SSTR5, HNF4A, PAX3, MTRF1L, NOVA2, DDR1-DT, THPO, OR7C1, NABP1, KIF3B, ANGPTL4, HS6ST1, TCF20, KRT4, PRKDC, CLSPN, MTMR10, APEX2,
MC2R, FAM131B, NALF1, NIN, GRIK2, PRKD1, IFNA16, HR44, CEP295, SERPINA7, OR10H3, GHRHR, CCZ1, CYP2C19, USP49, KIF26B, RSPH6A, OR10H2, IFNW1, REV1, NAG18, KIF25-AS1, TNNI3K, ATP1B2, S1PR5,
ZIC3, NPAP1, KIF16B, HHLA1, TBC1D2B, CHAD, ADAM3A, PAX4, OR10J1, PMCHL1, WARS1, MKRN7P, HSD3B2, FRMPD4, KISS1, PDE11A, OR1E1, FLJ21369, HCFC2, DENND2D, WDR41, C19orf73, SLC7A10, HTN1, HIGD1B,
PSG2, CACNB4, MYO3A, MAGEC3, FAM182A, IVD, CEBPE, NCR2, FAM186A, KRT37, LOC220077, GPR32, GJA5, BRS3, ADAMTS7, CTAGE11P, GNRHR, ATPAF2, GRIK1, GABRB2, LRIT1, MGC12488, KRT31, HCAR3, BAIAP3,
PPBPP2, IL25, OR2J2, CNGB1, JMJD4, KANK1, ZFHX2, EWSR1, GRIP1, P2RX3, PIM1, MIER2, CDADC1, LPAL2, GOLGB1, ADRA1A, SOX14, OR1D2, SMCP, CRYBB2, TLR3, ABL2, KDM4D, SIGLEC8, ZC3H3,
PDE6B, RHPN1-AS1, LRRN2, PRRG3, PRR5L, GRID2, IL9R, NCR1, SLC66A3, GSTT4, USP53, FN3K, TMEM143, CNOT2, RAB7A, CDHR1, DCC, DNAJB5, DTX3, RAB40A, H4C1, KIR2DS2, APBB3, GNRH1, GTF2F2,
CREBL2, CYLC1, MAU2, RASSF2, MAGEB3, SCN5A, AKAP13, PLXNB2, PDE8A, LCOR, SLITRK2, PCDH11Y, TCEA2, FLJ20712, PKDREJ, CCR3, CXCR1, KLF1, GK2, CBX2, SCRN1, ADAM11, DRD3, SLC8A2, CHRNA4

Down-regulated or lower (300):
AAR2, ABHD10, ACOT9, ACTR1A, ACVR2A, ADCK2, AFTPH, AGMAT, AKAP12, ANKFY1, AP1G2, ARAP3, ARGLU1, ARID4B, ARL8B, ASCC1, ASF1B, ASXL1, ATP5MC1, ATP6V0B, ATP6V1F, B4GALT4, BBOX1, BIRC5, BORA,
BORCS6, C11orf58, C2orf42, C5orf22, CACNB2, CALML4, CARS1, CBLL1, CCDC22, CCDC57, CCDC85C, CCL20, CCNE1, CCT4, CD5L, CDC6, CDH22, CDK5RAP2, CELSR3, CFL1, CHCHD3, CIB2, CLINT1, CLPX, CMPK1,
COPZ1, CORO1C, COX6B1, COX7C, CPA2, CRY2, CSF1R, CYREN, DDX46, DDX54, DGKZ, DHRS11, DLG3, DNAJB12, DNAJC16, DNAJC9, DNASE1L1, DPM2, DPY19L1, DTYMK, DYNC1LI1, E2F6, EBP, EDC4, EDEM1,
EDF1, EEF1G, EIF3I, EMC8, EMSY, FAM76A, FBXL15, FLNB, FRMD4A, FUZ, G6PD, GCFC2, GDE1, GDF15, GEMIN2, GJA1, GMIP, GNG11, GOSR2, GPATCH3, GTPBP3, HAAO, HAND1, HAUS3, HDAC4,
HGC6.3, HIKESHI, HKDC1, HLA-DMA, HLA-DRB1, HNRNPK, HOXC5, HR, HSD17B10, IARS2, INPP5J, INPP5K, INPPL1, ITGAE, ITPA, KAT5, KATNB1, KCNAB2, KCNQ4, KIAA0586, KIF14, KIF15, KIF18B, KLHL36, KYNU,
LARS2, LIG3, LLGL2, LMTK2, LRAT, LRCH4, LSM3, LSM4, LUC7L, MAP2K2, MAP4K1, MAPRE3, MATN4, MBTPS2, MCAT, MCM10, ME3, MED8, METTL9, MFAP3, MFN2, MFSD12, MIPEP, MKI67, MLX,
MRM1, MRPL20, MRPS28, MSH6, MTERF4, MTMR14, MYC, MYG1, MYL4, MYO6, NAPG, NCAPG2, NCAPH, NDUFS7, NIF3L1, NIPSNAP1, NONO, NR1H3, NRBF2, NUBP2, NUP205, NXT1, P3H4, PACS2, PAFAH1B3,
PAICS, PAM16, PARN, PCGF2, PCNT, PGAM1, PIGK, PIN4, PLSCR1, PLXDC1, POFUT1, POLD4, POLR3F, PPIA, PPIH, PPP2R5D, PPP3CB, PPP4C, PRDM16, PROSER1, PSEN2, PSMB6, PSMC1, PSMD6, PSPN,
PTBP1, PTGES3, PTMA, PUF60, RAB14, RAF1, RALGAPB, RAN, RANBP9, RBM28, RNF126P1, RNF38, RNF8, RPL13, RPL13A, RPL30, RPL35, RPL39, RPLP0, RPLP1, RPN1, RPN2, RPS15, RPS2, RPS20,
RPS23, RPS29, RPS3, RPS4X, RPS6KA1, RPS6KA4, RPS8, RPSA, RRP7A, RXRB, S100A3, SDHAF1, SDR39U1, SEC11A, SEC13, SEC61B, SF3B5, SFMBT1, SGPP1, SH2B1, SKAP2, SLC35D2, SLC48A1, SLC4A4, SLC9A5,
SLCO2B1, SMARCD1, SMO, SMPDL3A, SMUG1, SNRNP25, SPHK1, SRM, SRRT, SRSF10, SRSF3, STAT2, STOML2, STUB1, SYNCRIP, TADA3, TEAD3, TEDAR, THADA, TIA1, TIMELESS, TLX1, TMEM109, TMEM147, TOLLIP,
TOM1, TOP3A, TOP6BL, TPX2, TRAV8-3, TRIM14, TROAP, TTC1, U2SURP, UBE2NL, UBR7, UPF3A, UQCRC1, UXT, VPS37B, VSIG10, WDR3, WRAP53, XPNPEP1, YBX1, ZDHHC6, ZNF282, ZNF32, ZNF862, ZNHIT3
